Organism: Mus musculus
Source: Enrichr library Drug Perturbations from GEO
Set type: genes differentially expressed after treatment with a drug or compound
Resource: http://www.ncbi.nlm.nih.gov/geo/

Up-regulated or higher (313):
Serpina6, Ugt1a10, Gstm1, Apoa5, Hbb-b1, Akr1c12, Hba-a2, Ubb-ps, Gpld1, Ssr3, Ces1g, Cfi, Gc, Eno1b, Cdkn1a, 1810055G02Rik, C3, Gm6788, Angptl3, Nnmt, Lgals3bp, Ambp, Ppia, Hacl1, Ppa1,
Aldh2, Acox2, Commd3, Abcd3, Orm1, Acadm, Iigp1, Mdh2, Rps27l, Apoc2, Gdf15, Slc25a22, Ifitm2, Hnf4a, Akr1d1, G6pc1, H2-T23, Tob1, F9, Gapdh, Slc25a5, Dglucy, Fmo5, Cd5l, Rida,
Ly6e, Creg1, Amfr, Igfbp1, Cyp2c54, Agtr1a, Morf4l2, Cyp2d10, Ceacam1, Akr1a1, Clpx, Tdo2, Hspa5, AW112010, Grn, Kng1, P4hb, Slc37a4, Cplane1, Reep6, Ctsl, Cyp2c50, Cd81, Tuba4a, Mup3,
Khk, Fetub, BC094435, B230114P17Rik, Ccnd1, Ly6d, Hsp90ab1, Pdia6, Fgl1, Gbp10, Gm13363, Fasn, Itm2b, Scd1, Hsp90aa1, Atp5f1a, Ftcd, Igfbp2, Atp6v0c, Serinc1, A130040M12Rik, Bckdhb, Aox1, H2-K1, Kmo,
Nbr1, Apoc3, Pzp2, Pdhb, Nudt12, Gnmt, Slc10a1, Ces2e, Gm6402, Sqor, Gpx4, Cps1, Apoe, RAB1, Fads2, Fth1, Acad11, Creld2, S100a10, Polr2l, Slc25a47, Dnajb9, Fgb, Bst2, Fga,
Dpyd, GM19558, Sult1d1, Actg1, Aldh1a7, 1200016E24RIK, Tmt1b, 9030619P08Rik, Hhex, Prpsap1, Ei24, Aass, Ddc, Ctsb, Man2a1, Pgrmc1, Cyp2a12, Cd36, Ly6a, Psap, Syvn1, Eif1, Bsg, F2, Aco2,
Aldob, Clu, Serp1, Gsta1, Eci1, Apof, Cyp4a10, Ugt2b36, B2m, 1200015M12Rik, Serpina3n, F630007L15Rik, Tubb2a, Igtp, C4bp, Etnppl, Comt, Mbl2, Elovl6, 3930401B19Rik, Irf7, Sult1a1, Hadh, Ccng1, Serping1,
Aldh1a1, Amy1, Tmsb4x, Ahcy, Krt8, Cd302, Cyb5a, Phlda3, Ifi27, Mttp, H2-Eb1, Hgd, Gstt2, Pygl, Tm6sf2, Slc25a15, Me1, Got1, Eci2, BC021614, Gsta2, Ttpa, Gsta3, Fh1, GM19420,
Insig2, Endog, Ubc, Retsat, Serpina3m, Calr, Paqr9, Ephx1, Ftl1, Plin2, Gm16374, Ifitm3, Cyp2c38, Ctsd, Acsl5, Gls2, Mpc2, Acly, Sdc1, Bax, Myl6, Hsp90b1, Gpi1, Mfsd2a, Manf,
Lgals9, Lcat, Atp6v1d, Cyp3a11, Pgd, Cyp2a5, Slc16a1, Nfe2l2, Tkt, H2ac18, Prdx3, Arg1, Apol9b, Tmem176b, Selenok, Bhmt, Gclc, Pdia3, Pck1, Rarres2, Asl, E430024C06RIK, Uqcrfs1, Cd74, Mdh1,
Fmo1, Ass1, Trp53inp1, Cox7a2, Oat, Gstk1, Cth, C2, Rbp4, Selenop, Cyp8b1, Acnat2, Ugt2b34, Degs1l, H2-D1, Agmat, Cyp2b9, Gm4076, Tat, Ugdh, Atp5mc3, Slc27a5, Cyp2c39, Apon, Shisa5,
Enpep, Ugt2b35, Osgin1, Elovl5, Hsd17b6, Sqstm1, Higd1c, Tkfc, Mat1a, Serpinc1, Herpud1, Cyp2c68, Rnase4, Ugp2, Hrg, Pdia4, Errfi1, Apoa4, Ghitm, Mpeg1, Dcxr, Anxa5, Kyat3, Cyp3a25, Cbr1,
Scarb2, Krt18, Abcb4, Ugt2b5, Ctss, Mif, Phlda1, Slc2a2, Pebp1, Asgr1, Gstm2, Abhd4, Fbp1

Down-regulated or lower (286):
Hsd3b5, Uba52, Apoa1, Rgn, Cox4i1, Rps29, Inhca, Dbp, Tsc22d1, Ces1e, Rpl31-ps12, Hes6, Agxt, BC052688, Rtraf, Tuba1b, Rpl17-ps10, Gm5805, Rps15, Aadac, Saa2, Rpl28, Rps23, Fermt2, Ces1f,
Egfr, Slco1a1, Gm3150, Rpl13, Cyp2e1, Cyp4v3, Akr1c6, Ugt2b1, Tst, Rps11, Uqcrb, Mcfd2, Ndufb11, Ephx2, Mrpl12, Apcs, Suclg1, Slc38a3, Rpl3, Wfdc21, Hmgn2-ps1, Gpam, Sec61g, Aox3, Cyp4a12a,
Ces1c, Pah, Serpinf2, Upb1, Serpina12, Sucnr1, Slc22a30, Slc38a4, Tmem14c, Hao1, Obp2a, Gm12481, Sec14l2, Fabp5, Rps16-ps2, Itih4, Afm, Nudt7, C8g, Gm10221, Ctdsp1, Fars2, Ghr, Atp5me, Sc5d,
Trp53inp2, Ppib, Rps6-ps4, Acox1, Cox6c, Rpl27a, Abcg2, Cyp27a1, Clec2d, Vkorc1, Rpl35a, Ces3b, Cox6b1, Cebpa, Hsd3b7, Cyp2c70, Gstp1, Ebp, Hp, LOC100048884, Slc22a7, Serpina11, Rpl36, Pnpla7, Lect2,
Abcb11, C1ra, Rps3a1, Cox7a2l, Fabp1, Oaz1, Cyp1a2, Rgs16, Lrg1, Actb, Rps28, Tpt1, Rplp0, Timm13, Cfhr1, Saa1, Mettl26, Apoc4, Rps27rt, Dmgdh, Rpl10, Ppp1r3c, Mup7, Rpl41, Ttc39c,
Rps14, Gm10268, Nme2, Glul, Proc, Gm12508, Cyp2j5, Tma7, LOC100503721, Pomp, Srebf1, Ppdpf, Nop10, Qprt, Glud1, Rps18, Depp1, Acat1, Snhg8, Rpl38, Sult2a8, Sema4g, Alas2, LOC100048552, Gm10335,
Cyp7b1, Rps18-ps6, Ero1a, Arrdc3, Hsd17b2, C6, G0s2, Selenbp1, C8b, C8a, Gulo, Dusp1, Aqp8, Plg, Leap2, Hgfac, Azgp1, Gcsh, Rpl10a, Hsd3b6, Akr1c14, Idh1, AI317395, GM3601, Cnpy2,
Nherf1, Eef1b2, Itih3, Park7, Id2, Serpina1b, Eif4a2, Rps7, Amacr, Hmgn1, Slc17a3, Pcyt2, Gstm6, Tlcd2, Rpl37a, Glo1, Adh1, Msrb1, Rpl11, Pdcd4, Elovl3, Alad, Atp5mk, Fdx1, Rpl34,
Gstz1, AI195470, Angptl8, Saa4, Thrsp, Gjb2, Dap, Perp, Nrn1, Slc27a2, Tmem150a, Ca3, Eef1a1, Eef2, Rps9, Apoc1, C9, Rcl1, Elovl2, Rpl9, Qdpr, Timm23, Cdo1, Keg1, Rps21,
Gpx1, Gm16409, Tmprss6, Tmem256, Cryz, Rplp1, Mup10, Fabp2, Ndufv3, Hebp1, Ttr, Rps10, Rpl39, Fam25a, Rps8, Mug1, Grhpr, Gm9790, Pcbd1, Nat8f1, Trf, Etfa, Mbl1, Rpl22l1, Rpl8,
Dgat2, Apob, Rnf125, Rpl23, Cela1, Gck, Serpina4-ps1, Haao, Rpl7a, Ahsg, Rpl22, Hsd17b12, Sod1, Hsd3b3, Agpat2, LOC100503055, Rpl18a, Naca, Cyp2c29, Inmt, Cnih1, Gjb1, Urah, Rpl36al, Rpl36a, Rps2,
Hspd1, Cyp4f14, Gm8225, Uqcr11, Rpl26, Calm2, Nit2, Rps27a, Hagh, Apoa2

Gene set: streptozocin DB00428 mouse GSE38067 sample 3439
Study: GSE38067
